Organism: Homo sapiens
Source: Harmonizome dataset LINCS L1000 CMAP Chemical Perturbation Consensus Signatures
Set type: small molecule perturbation
Association: gene-small molecule associations by differential expression of gene following small molecule perturbation
Measurement: gene expression by L1000 assay

Increased expression (189):
IGF1 OSR2 CFI MAP4K1 SERPINA5 TMUB2 PIK3C2B CCL2 MEOX1 IP6K2 GPR137B LANCL1 IL37 LIMS3 PMCH GSTT1 GPR153 TMEM176B MMP10 COPS8 PROS1 DYNLT3 CIDEA SGPL1 TNFRSF10B
SEPTIN2 SNX4 PCK1 TMEM176A LACTB2 SDF2 ABCA12 KANK3 ADGRG2 ABCA8 SP2 OGDHL SNCG ANAPC5 TIMP2 HYAL1 KPLCE ECI2 GAS7 IFT54 ANXA9 CLN8 CBR3 HTR3A RHOC
CFH UNC119 LAMA2 ALDH1A2 CXCL14 CST6 IFI35 TREX2 PKLR COX7A2 FBLN5 KIFBP ARHGEF5 ZMAT3 SLC30A1 ZNF264 PTPN2 ADAMTS9 TWIST1 RNF39 DKK2 ETNK2 GLT8D2 C1GALT1C1 C1R
MATN2 SEMA3A MTFR1 SERINC3 OBP2A NAP1L1 CLDN3 MYDGF ARHGEF3 MPPE1 NUP93 SLC15A1 GGCT CALHM2 RAMP2 FMO1 KCNK15 BAG1 ACKR3 CAMK1 LPGAT1 SEMA3B RARRES2 CAPZA1 SCCPDH
FBLN2 ZDHHC14 TYMS ACTR1A GHR POM121L2 PRKAG1 MMP26 RPS6KA1 FYN TUBA3D TMT1A HOXC6 MFAP4 NHS IL32 CLEC10A ATP5IF1 UTP11 HFE MATN1 CNIH4 CITED1 PLA2G2A OSMR
TWSG1 IFI44 ZNF217 ATP6V0B PEX11B CD226 TSHZ2 SVEP1 OGN FBXO9 MRPS15 NPPC BCAP31 NAT1 HADHA ERVMER34-1 HAL ANXA13 WIF1 PDE1A DPEP3 HSD11B1 MBD1 RAB40B DSC1
TRIM38 PNPLA3 GUSB PDPN LY6G6C C22orf31 SERPINA6 NR2C1 CH25H ECH1 TGFB3 ZNF304 EMX2 DSTYK ZDHHC3 RPS27L HAPLN2 APEH ECHS1 SELE PTGDS DYNC1LI1 NNMT DMAC2L FBXO21
IL1R1 PRKAA1 EPO AQP7 YIPF3 PIGT LYVE1 SIRT2 ACTL7A ROBO1 DDB2 IDH3G KIAA0040 CLEC2B

Decreased expression (197):
KDM5B, ZNF692, MPO, TSPOAP1, DPY19L2P2, GGA1, MGAM, ZNF93, INTS3, PDS5B, IL4R, TREM1, CAPN1, ZNF85, SLC20A2, AZU1, CAPG, BCL11A, PADI4, DGKI, CEACAM6, PRTN3, SLC7A5, WWOX, HES1,
MORF4L2, ACTR3B, PKD1, QTRT1, CSF3R, RFPL3, ADM, SRRM1, FUT9, ANGPT1, ZNF253, TCF20, SLC15A2, SIRPB1, MIR600HG, LTF, PTPRT, ERBB4, KCNA3, SPINT2, GFI1B, RNASE2, RASGRP2, RPA4, RBM47,
EHD1, KCNN2, HMGN1, SIPA1L3, ACTN1, HSP90AA1, ZNF202, CD177, CEBPB, KCNJ6, MCM3AP-AS1, SLC22A4, DCAF17, SLC4A4, CLEC5A, ZNF208, ARHGAP26, ABCC8, ZNF276, EDEM3, BMPR1B, SLC2A3, S100A7, ARHGEF10L, SMR3B,
TSPYL5, GFPT1, KRT24, OSM, BANF1, WDR74, ABCC10, THADA, NUFIP1, RFPL2, ATF7IP, SLC2A1, HEBP2, ZNF43, BAHCC1, LINC01278, RAB36, NSD2, HMGA2, RRP12, RSL1D1, GGA2, BID, LINC01963, PCSK2,
TMEM147-AS1, KCNMB1, SDAD1, SCN2A, ZER1, FAM193B, ESRRG, PATZ1, SCMH1, CRH, KIF5C, PIK3R5, ADGRA3, HIRA, HIC2, HMBS, EIF4EBP1, WDR55, GABRD, OXSR1, PDXDC1, GABRB1, PILRB, TLR5, POFUT2,
FAM184A, LRP5, ENTR1, KRT19, RRAGA, CA14, MYO10, KANK1, ADAM22, CFL1, PLA2G5, ILF3, SERPINB2, SEC63, NOP10, LSM14B, KIAA0586, SYN3, NLRP3, PKD1P1, PPP6R3, YARS1, ANKRD13C-DT, JRKL, SIDT1,
JOSD1, EIPR1, MIR9-1HG, SLITRK2, ADSS2, BSPRY, VEGFA, PFN2, ZNF280D, PITX1, SLC38A10, SINHCAF, CD82, RRN3, DPF3, MTA1, MNX1, S100A14, GALNT7, FOS, TTLL12, CAB39L, MTHFD2L, CHORDC1, PIEZO1,
ZNF507, MAP3K20, FBXO41, HK2, ACOX2, PLAAT2, OPRK1, RPL23AP7, PPFIA4, NPIPA1, FOSL2, POLDIP3, TRIM24, NEUROD6, FARP1, TPM4, S100A8, GPSM3, RAB25, ARMCX4, SCAMP5, ZNF239

Gene set: BRD-K55780532
